Gene set: 2-Acetylaminofluorene-30 mg/kg in CMC-Rat-Liver-5d
Species: Rattus norvegicus
Database: Enrichr library DrugMatrix
Set type: genes differentially expressed in rat or human cells and tissues after a compound
Resource: https://ntp.niehs.nih.gov/drugmatrix/

Up-regulated or higher (306):
Aadac, Abcb11, Abcc2, Acaa1b, Acaa2, Acad8, Acsl3, Acsl4, Acsm2, Adh1c, Adi1, Auh, Ahcy, Akr1c3, Akr1d1, Akr7a3, Alcam, Ankrd13c, Aox1, Apoa5, Arf5, As3mt, Asgr1, Asgr2, Atf3,
Atp5f1c, Atp5f1d, Atp5mf, Atp5pb, Atp5po, Atp6v1f, Atraid, Babam2, Bax, Bcap31, Bola1, Bsg, Btg2, C18h18orf32, C1qb, C1qc, C4bpb, Calm2, Camk1, Ccl6, Ccng1, Ccs, Cd1d1, Cd63, Cd74,
Cdh1, Cdkn1a, Cdkn1c, Cela1, Cert1, Cfi, Chchd3, Chmp5, Chpt1, Churc1, Cib1, Cidea, Cltc, Cmbl, Cmpk1, Cops9, Cpeb4, Cr1l, Crem, Crot, Crym, Cstb, Cth, Cyb5a, Cycs,
Cyp1a2, Cyp2c22, Cyp2c6, Cyp2e1, Cyp3a18, Cyp3a23-3a1, Cyp4f6, Cyp51, Cyp7a1, Dctpp1, Dennd5a, Dnaja2, Dnajc3, Dstn, Ebpl, Eef2, Eif2s1, Enc1, Ephx1, Ephx2, Esd, Exosc4, Fam162a, Fgf9, Fh,
Fkbp1a, Fmc1, Foxa1, Foxa2, Furin, G0s2, G6pc1, Gadd45a, Gamt, Gchfr, Gclm, Glrx3, Glyatl2, Gpm6a, Grpel1, Gsta2, Gstm1, Gsta3, Gstp1, Gstt3, Hadhb, Havcr1, Hdip1, Hebp1, Hectd1, Hhex,
HIST1H4B, Hmgcs1, Hmgn1, Hnrnpk, Hp, Hprt1, Hrg, Hspe1, Idi1, Ifrd1, Igfbp3, Il1a, Irf7, Itm2c, Jtb, Jun, Klf6, Pnp, Krcc1, Lamtor2, Laptm4b, Lgals3bp, Lig4, LOC100910973, LOC302085,
LOC366772, Lrp11, Lrpprc, Ltap1, Lurap1l, Mal2, Mat2b, Mbl1, Mcee, Mgmt, Micos10, Mif, Mpc1, Mpst, Mrpl53, Mrps25, Mrps33, Msmo1, Mtarc1, Mtarc2, Myh9, Naxd, Ndfip1, Ndufa10l1, Ndufa3,
Ndufa5, Ndufb11, Ndufb8, Nek6, Nek7, Net1, Nfe2l2, Nhej1, Nherf1, Ninj1, Nipsnap3a, Nit2, Nme1, Nme2, Npc2, Nr1h3, Nrep, Oas1k, Orm1, Osgin1, Pacc1, Park7, Pawr, Pck1, Pdcd2,
Pgrmc1, Phlda3, Phpt1, Pip4p2, Plaat3, Plk2, Pnrc1, Pnrc2, Polr2i, Pon2, Ppm1a, Prdx1, Prelid1, Proc, Prodh2, Psmb3, Psmb9, Psme1, Psme2, Rab11a, Rab5if, Rdh5, RGD1561181, RGD1564906, RGD1565157,
Ripk4, Rmi1, Rnasek, Rnaset2, Rnf128, Rnf130, Rnf139, Rnf181, Rnf19a, Rpl10, Rpl23, Rpl32, Rpl39, Rpl6, Rps10, Rps11, Rps15, Rps17, Rps19, Rps20, Rps6, Rpsa, RT1-Da, Sdcbp, Sdf4,
Selenof, Selenop, Selenow, Sephs2, Serpina10, Serpina3c, Serpina3n, Serpina7, Skap2, Skic8, Slc22a1, Slc22a18, Slc25a25, Slc25a3, Slc25a30, Slc27a2, Slc2a2, Slc38a2, Spp2, Srsf11, Stard10, Stradb, Sulf2, Tbca, Tbce,
Tcea3, Tgm2, Timm23, Tm4sf4, Tmem126a, Tmem205, Tmem256, Tmem53, Tmem9b, Tpt1, Trappc13, Tsc22d3, Tspan12, Txn1, Tyrobp, Ube2b, Ubl3, UGT1A6, Ugt2b15, Uqcrh, Urah, Use1, Vamp5, Vdac3, Vegfa,
Vps29, Vps36, Wbp2, Xylb, Zfp36

Down-regulated or lower (294):
A2m, Aadat, Abcb6, Abcc6, Abhd2, Acadm, Acadvl, Acly, Acox1, Acsl1, Acta2, Acy1, Adhfe1, Adipor2, Agt, Ak2, Akap17a, Akr1a1, Akr1c14, Alb, Amacr, Anapc11, Ang, Anp32e, Apcs,
Apoa2, Apoc1, Apoe, Arap1, Aspg, Atp2b1, Atp5f1a, Atp5mc2, Atp5mc3, Avpr1a, Azgp1, Baat, Bach1, Banf1, Btf3, C17h6orf62-ps1, C1qbp, C3, C9, Ca3, Ca5a, Carhsp1, Cavin3, Cbs, Ccdc47,
Cd14, Cdc42, Cdc50a, Cdh17, Cdipt, Cdo1, Cdv3l1, Cideb, Cisd1, Cisd3, Cldn3, Clp1, Clpx, Cnppd1, Coa5, Col18a1, Comt, Cops2, Cops4, Cp, Cpb2, Cpt1a, Creld2, Csrp1, Ctsh,
Ctsl, Cxcl12, Cxxc5, Cyp2a2, Cyp2c11, Dars1, Ddc, Degs1, Depp1, Dgat2, Dmgdh, Dpys, Dynll1, Eci3, Ehhadh, Eif5, Emc3, Erp29, Etfb, Ethe1, F10, Fabp1, Fabp7, Fads1, Fads2,
Fasn, Fbl, Fbp1, Fbxw5, Fetub, Fgb, Flna, Fmo1, Fmo5, Ftcd, Fth1, Gbe1, Gck, Gckr, Gjb1, Gk, Glod5, Glul, Gnmt, Grhpr, Gys2, Hacl1, Hadh, Hal, Hao2,
Hbs1l, Herpud1, Hmgb2, Hnrnpm, Hsd17b2, Hsd17b6, HSD3B, Hspa5, Hspa8, Ibsp, Immt, Inhbe, Insig2, Isca2, Itih3, Itih4, Ivd, Jchain, Kdelr2, Kynu, Lcat, Ldha, Ldhal1, Lipc, Lman1,
LOC685548, Lrp1, Lypla2, Macrod1, Manf, Map2k5, Marchf6, Mat1a, Mgat3, Mgat4b, Mgst1, Mogs, Mrps5, Nap1l4, Napa, Ndufb5, Nipsnap1, Nit1, Nlgn2, Nptxr, Nsdhl, Nsun2, Nupr1, Otc, P2ry2,
P4hb, Pah, Papss2, Pcbp1, Pdia3, Pdia5, Pemt, Pfkfb1, Pgap6, Phb2, Pitpnb, Pklr, Plpp3, Pmvk, Pnpla2, Pc, Polg2, Pon1, Popdc2, Ppa1, Ppif, Ppp1cc, Ppp1r3c, Prph, Psma5,
Psmd2, Psmd3, Psmd4, Pts, Pttg1ip, Pxmp2, Pxmp4, Pyroxd2, Rab17, Rarres2, Rbis, Rbp1, Rcbtb2, Retsat, RGD1563521, RGD1565889, Rnase4, Rnf10, Rpl10a, Rpl12, Rpl29, Rps3a, Rps8, Sar1b, Sars1,
Scarb1, Scp2, Sdf2l1, Sdhb, Sds, Secisbp2l, Selenbp1, Serp1, Serpina3m, Serpind1, Serping1, Sert1, Sf3b2, Sigmar1, Slc10a1, Slc19a2, Slc22a7, Slc37a4, Slc46a1, Slc66a2, Slpi, Smad5, Smim14, Snx5, Sod2,
Sparc, Srd5a1, Stac3, Stap2, Stmn1, Stmp1, Sts, Sult1a1, SULT1C1, Sult1e1, Sult2a1, Sumo3, Swi5, Tacr1, Tardbp, Tars1, Tcp1, Tmed9, Tmem135, Tmem147, Tmem150a, Tmem176a, Tmpo, Tob2, Trim28,
Tsc22d1, Tsku, Tst, Tuba1b, Tubb4b, Tubb5, Ube2z, Ugdh, Ugp2, Upb1, Uso1, Vtn, Wbp1l, Wfdc2, Xpo7, Yars1, Ywhag, Zfp354a, Zfp36l1
